Gene list: CPC014 MCF7 6H-st4062971-10.0
Species: Homo sapiens
Database: Enrichr library LINCS L1000 Chem Pert
Set type: genes differentially expressed after treatment with a drug or compound
Resource: https://clue.io/

Up-regulated or higher (22):
- AASS (aminoadipate-semialdehyde synthase)
- ABAT (4-aminobutyrate aminotransferase)
- ABCA1 (ATP binding cassette subfamily A member 1)
- ADH5 (alcohol dehydrogenase 5 (class III), chi polypeptide)
- AMDHD2 (amidohydrolase domain containing 2)
- APOE (apolipoprotein E)
- B3GALT1 (beta-1,3-galactosyltransferase 1)
- BAG4 (BAG cochaperone 4)
- BNC2 (basonuclin zinc finger protein 2)
- C6orf62 (chromosome 6 open reading frame 62)
- ENC1 (ectodermal-neural cortex 1)
- ERGIC3 (ERGIC and golgi 3)
- GABRB3 (gamma-aminobutyric acid type A receptor subunit beta3)
- JPT2 (Jupiter microtubule associated homolog 2)
- LOXL1 (lysyl oxidase like 1)
- NR1H2 (nuclear receptor subfamily 1 group H member 2)
- PKP3 (plakophilin 3)
- PTK2B (protein tyrosine kinase 2 beta)
- SH3BP5 (SH3 domain binding protein 5)
- STXBP1 (syntaxin binding protein 1)
- UBQLN2 (ubiquilin 2)
- USP14 (ubiquitin specific peptidase 14)

Down-regulated or lower (15):
ASB1, BAD, MYL9, CNTLN, SBSPON, BCAR3, CCDC33, AKR1C1, CHEK2, HROB, CEP104, CNIH1, RPN1, BABAM2, NRXN1
